CYREN
Homo sapiens, CM4AI KOLF21J CRISPRi Gene Perturbation Atlas, Harmonizome

Up-regulated genes (243):
ABHD17C, ACAN, ACOX2, ADAM20, ADGB, ADGRG3, ADIPOQ, ADM, ADORA3, ADRA2C, AGTR1, AIPL1, AKR7A3, ALPG, ANGPTL8, ANKRD63, ANXA2R, AP1M1, ARHGAP20, ARHGDIG, ARSF, ASGR2, ATP1A4, ATP6V0D1, ATXN1,
BCO1, BDKRB2, BLNK, BMP2, BMP5, BTC, C10orf105, CCDC149, CCDC187, CCDC197, CCDC68, CD34, CD53, CGB7, CHRNA1, CLDN5, CLEC1A, CLK3, CMKLR1, COMMD4, COPS7B, COX7B2, CRHR1, CSTL1, CTDSP1,
CTXND1, CYP2D6, DBX2, DDX4, DMAP1, DORIP1, ELFN1, EPGN, FBN2, FGF16, FGL1, FLYWCH2, FOXD1, FOXL2, FOXO6, GABARAPL1, GALNT15, GALNTL5, GH1, GMFG, GNG8, GOLGA8M, GPHN, GPR62, GPR83,
GPRC6A, GRAP2, GRID1, GRXCR1, H2AC1, H2AC11, HCST, HIGD1C, HSDL2, HTR3B, IL15RA, IL40, IMPG1, INSRR, IRX1, KCNH3, KCNJ4, KCNK13, KCNS1, KL, KLF1, KLK15, KLK6, KRABD4, KRT17,
KRT80, KRTAP13-4, LAIR1, LAMC1, LCNL1, LDLRAD1, LHFPL7, LILRB3, LIMS3, LOC107986837, LOC124903372, LOXL4, LRRC14, LRRIQ4, LTB, MCCD1, MEIS1, MEOX2, MESP2, MISFA, MOAP1, MROH2B, MYBPH, MYBPHL, NAT16,
NDP, NELFCD, NELL1, NLRP1, NLRP4, NMBR, NPB, NPIPA6, NPPA, NR5A1, NRN1, NXNL1, OAS3, OR14A2, OR2A12, OR2A25, OR9H1, PAX8, PCDHB10, PCDHB6, PCNA, PDE6B, PDPK1, PDZRN4, PHOSPHO1,
PIGZ, PIRT, PLA2G4B, PLCD3, PLVAP, PNLIPRP1, POLG2, POLR2J2, PON1, POPDC2, POTEI, PPP1R14C, PRSS36, PSME4, PSTPIP1, PTBP3, PTPRQ, QTRT1, R3HDM1, RAC2, RBBP8NL, RFFL, RGPD3, RIIAD1, RITA1,
RNF111, RNF151, RSPH10B, RTN4, SAMD5, SCARF1, SCN8A, SCNN1D, SEMA3G, SEPTIN12, SESN2, SGO2, SH2D6, SH3GL3, SH3TC2, SIGMAR1, SLC10A4, SLC10A6, SLC16A8, SLC1A2, SLC26A7, SLC46A2, SLX1A, SMIM35, SMIM38,
SP7, SPAM1, SPATS1, SPEGNB, SSC4D, SULT1A2, SYTL4, TCP11L1, TDRD1, TEX53, TGM4, THPO, THRSP, THSD1, TLDC2, TMC2, TMEM121, TMEM215, TMEM233, TMEM236, TMEM245, TMEM272, TMPPE, TMPRSS6, TNFRSF18,
TNFSF9, TOM1, TRIM67, TRPM2, TSNARE1, TSPAN18, TUBB8, UCN, USB1, USP34, WFDC13, ZC3H8, ZCCHC12, ZIC4, ZNF493, ZNF831, ZNF862, ZYG11B
